# Lacidipine-1 mg/kg in Corn Oil-Rat-Heart-0.25d

Organism: Rattus norvegicus
Source: Enrichr library DrugMatrix
Set type: genes differentially expressed in rat or human cells and tissues after a compound
Resource: https://ntp.niehs.nih.gov/drugmatrix/

Up-regulated or higher (303):
Ccn2, Fstl1, Abra, Ptpa, Hnrnpk, Dusp7, Efnb3, Hspb6, Bnip2, Chst10, Ilk, Ccng1, RGD1563521, Tmed2, Ndufv2, Tmed9, Rhoa, Plat, Nid2, Rbbp7, Ywhah, Zfp36, Top1, Hand1, Bsg,
Acads, Phlda3, Kdelr2, Pdlim1, Trir, Sephs1, Smurf2, Hspa5, Rps20, Rab21, Dennd5a, Tnfrsf12a, Stat3, Mmrn2, Cnn3, Lcp1, Esd, Ipo7, Pklr, Tsc22d1, Psma6, Mgll, Sert1, Arf5, Bri3,
Cfl1, Eif4a1, Dstn, Chtopl1, Pecam1, Eif4e2, Copb2, Ltbp4, Adrm1, Cavin3, Lamp1, Csrp1, Bag3, Acsl1, Hadhb, Rai14, Timp2, Plec, Itga7, LOC120101643, Lamtor2, Col5a1, Tagln, Tpt1, Prdx1,
Dusp8, Mrpl32, Ubl4a, Ppp1cc, Aopep, Fabp4, Inha, Hipk1, Snx3, Ehd1, Arap1, Fbxw11, Ssr2, Kdelr1, Atp5f1d, Acta2, Grpel1, Ppif, Calm3, Pabir1, Rpl23, Dazap1, S100a4, Hspe1, Hspg2,
Got2, Itgb1, Rps15, Rpl10a, Txn1, Npm1, Rps10, Hdac7, Chchd3, Kank1, Hspa8, Sdcbp, Mrpl16, Hprt1, Map1a, Id3, Rpsa, Hacd1, Cmpk1, Fhl2, Junb, Rpl12, Fkbp1a, Ngdn, Rpl39,
Col4a1, Klf4, Casq2, Ndufb10, Anxa1, Cav1, Hspb8, Ibsp, Scn1b, Ccl2, Isg20l1, Tgm2, Anxa5, Adam15, Fzd5, Tnni3, Tbce, LOC685548, Ppp2r1b, Tmod3, Ppp1r18, Pdk4, Adamts1, Hnrnpm, Ube2b,
Hk1, Khk, Eln, Dynll1, Rab11b, Fam107a, Mtus1, Bhlhe41, Sparc, Map3k12, Fhl1, Sox17, Tmem14c, Tsc22d4, Postn, Rhoc, Ucp2, Timp4, Srsf5, Cryab, Spink8, Shisa5, Id1, Tns1, Hadh,
Ppp2ca, Atf3, Immt, Map2k5, Sec11a, Gabarap, Wbp1l, Nfib, Obscn, Alas1, Rtl8a, Idh3a, Dlat, Nisch, Cebpd, Casq1, Klf6, Cd48, Rpl10, Esam, Kmt2b, Txnip, Perp, Tuba1b, Smad5,
Pmp22, Slc25a4, Tmem184b, Pdlim3, Micos10, Git1, Dab2ip, Cs, Scoc, Rnasek, Lmcd1, Cox18, Sdhd, Prdx2, Lsm12, Serpinh1, Rbis, Atp5mf, Dohh, Psma1, Csrp3, Myadm, Xirp1, Smim7, Rock2,
Uba2, Vps25, Rassf1, Kcnt1, Psma4, Tmod1, Mag, Btbd8, Tardbp, Ifrd1, Ndrg4, Atp5mc1, Wbp2, Herpud1, Adgre5, Col2a1, Napa, Mfap5, Bgn, Degs1, Psmb7, Fitm1, Ldhal1, Anxa2, Tubb5,
Col14a1, Gpsm1, Srm, Psmb3, Tppp3, Canx, Loxl1, Ppa1, Gja1, Rab11a, Hmga2, Rab3a, Rbm10, Nedd4, Hrc, Col6a1, Alox15, Chd4, Flna, RGD1561181, Btg2, Brd2, Hmgn1, Pdlim4, Myh9,
Snrpb, Phlda1, Tagln2, Col4a5, Akr1a1, Bmp1, P4hb, Per1, Araf, Sox18, Pla2g5, Tmem109, Eif5b-ps1, Mgp, Slc25a20, Baz1b, Cycs, Gdi2, Cpt2, Arf4, Decr1, Cox8b, Lmod2, Sh2d3c, Ckm,
Tram1, Tpm4, Lynx1

Down-regulated or lower (297):
Dpp7, Chmp5, Tmem212, Ldha, Zfand6, Acadvl, Ankmy2, Nrbp2, Emc3, Tnni3k, Rab11fip5, Cul3, Smpd1, Pnpla2, Echdc2, Ctsf, Selenop, Dsp, Gpc1, Hspb3, Rmnd5a, Ndufb8, Rsad2, Timm10, Naxe,
Ypel3, Cisd3, Uqcrc2, Acy1, Rere, Sh3bgr, Aldh6a1, Ldb3, Fth1, Kansl3, Tmem147, Lum, Bpgm, Babam2, Rangrf, Atp1b1, Wdr13, Ndufs2, Atp5mc3, Pxdn, Trim35, Kcnj8, Zeb1, Tent4b, Ivd,
Dnpep, Snrnp27, Ppp3ca, Apoo, Scn7a, Acox1, Alkbh3, Pde4dip, Tpd52l1, Rab29, Tmem126a, Cox10, Rrad, Sub1, Popdc2, Pfkm, Rps17, Fbxw5, Banf1, Arhgap18, Slc16a1, Arhgef3, Doc2g, Inhbe, Itgb1bp1,
Pkig, Sumo3, LOC690109, Mfn1, Etfb, Hmgn3, Apoe, Atp5po, Rps8, Ldhb, Itgb1bp2, Slc12a7, Slc38a2, Mrpl28, Dcxr, Adora3, Tep1, Gpx3, Pnrc1, Camk1, Rhot1, Rps6, Ppp1r3c, Swi5, Rnf10,
Ccdc141, Mtarc2, Ndufb5, Hltf, Pdp1, Tmem65, Jam2, Coa5, Man1c1, Nsun2, Gars1, Churc1, Mlycd, Snn, Srsf11, Arhgap21, Uqcrh, Usp28, Ccl6, Sorbs1, Efr3a, Coq7, Gstp1, Rxrg, Glod5,
Actn2, Cd74, Sesn1, Penk, Abi3bp, Fh, Cavin2, Smim8, Arl2bp, Vdac3, Pts, Ptgr1, Cox7b, Guk1, Tcp1, Pttg1ip, Depp1, Lix1l, Tmem38a, Myl3, Pcsk6, Kat2b, Poglut3, Clic2, Sod1,
Nrep, Plcg1, Bola3, Cggbp1, Hbs1l, Tacr1, Ndufs7, Acat1, Pccb, Rps3a, Tmem134, Arl6ip5, Ccdc80, C18h18orf32, Mmp15, Serf2, Nexn, Htra3, Clu, Dst, Wsb2, Idh3g, Agrn, Slc25a3, Pecr,
Ndufb7, Gclm, Cisd1, Pitpnb, Aldh3a2, Selenbp1, Slco2b1, Ptp4a3, Vegfa, Ptgr2, Rps11, Mims1, Btbd1, Ddit4l, Spcs3, Hrg, RGD1564906, Dennd2b, Plk2, Samm50, Rpl6, Dock9, Anapc5, Nek7, Rpl32,
Pmpca, Lamtor1, Uqcc2, Pcca, Urod, Fundc1, Selenow, Irf7, Rpl29, Ndufaf8, Atp5f1c, Plpp3, Use1, Ifngr1, Mat2b, Plekhf1, Psma5, Mmp14, Sln, Emc2, Eef1g, Psmc2, Hopx, Tspan3, Mrpl17,
Atp6v1c1, Timm23, Crat, Pofut2, Ap2m1, Pgk1, Atp5f1a, Snx33, Kansl2, Dcn, Kmt5a, Lrpprc, Anapc11, Ndufa3, Cops9, Hsd17b10, Fam111a, Fam162a, R3hdm1, Bckdhb, Egln1, Nit1, Cd36, Acta1, Alas2,
Cdadc1, Cox17, Otud4, Rnase4, Tmem256, Ephx2, Gipc2, Nap1l4, Sptbn1, Puf60, Pxmp2, Tmem50a, Pyroxd2, Acadl, Acadm, Ehd4, Ccni, Mrfap1, Pole4, Ankrd10, Rpl13a, Csde1, Mdh2, RT1-Da, Vdac2,
Tsen34, Cpt1b, Mylk3, Pgam1, Itm2c, Gbe1, Ndufs6, Nlgn2, Akr1b1, Tle5, Psma2, Lypla2, Psme1, C1h19orf81, Cdv3l1, Sparcl1, Bzw2, Psmd11, Eci3, Lias, Sypl1, Chpt1
